# BB-37-LS05_0.01uM

Organism: Homo sapiens
Source: Harmonizome dataset NIBR DRUG-seq U2OS MoA Box Gene Expression Profiles
Set type: drug perturbation
Association: gene-drug perturbation associations by differential expression of gene following drug perturbation
Measurement: gene expression by RNA-seq

Dose=0.01uM, Gaboxadol, GABA(A) Receptor Partial Agonists;Selective GABAA-delta agonist targeting GABRA1, GABRA2, GABRA3, GABRA4, GABRA5, GABRA6 (Novartis, 3448)

Increased expression (3):
DDTL, MYL6, RPL18A

Link: https://pubchem.ncbi.nlm.nih.gov/compound/3448
